BRD-K17743697_-666_HEPG2_6.0_h_10.0_um
Homo sapiens, Harmonizome dataset LINCS L1000 CMAP Signatures of Differentially Expressed Genes for Small Molecules

Set type: small molecule perturbation
Association: gene-small molecule associations by differential expression of gene following small molecule perturbation
Measurement: gene expression by L1000 assay

Increased expression (57):
IFI6, MAP7, WWOX, OLFM1, ST6GALNAC5, CHMP4A, HBB, HMGCS1, TP63, RRAGD, RSAD2, CPB1, MSMO1, LAMP3, AQP1, CHGB, CALML3, MX2, ST3GAL6, FARP1, 1060P11.3, CLIC4, HMGCR, COL4A6, PPP2R2B,
DNAJC12, OAS1, SLC24A3, SCGB2A2, IFIT1, OAS3, GPRC5B, KLK11, OXTR, PRG2, ISG15, IFI44L, USP18, BBOX1, SQLE, CLGN, H2BC8, PDZK1, CRISP3, IGFBP2, OAS2, HERC6, HERC5, CA12, PROM1,
MX1, IFI44, NTS, CELSR1, TCTN1, GALNT6, IFITM1

Decreased expression (39):
G0S2, IGHM, CCL20, PLA2G2A, SERPINE1, IER3, MMP12, KRT18, CEMIP, CXCL8, TJP2, HHEX, CXCL9, EFEMP1, KRT19, ID1, KIF5C, CDC42, BIN1, EMP1, ODC1, AKAP12, NFE2L3, MCL1, FOSL1,
CCN2, MYO1B, ITGA6, DCN, CD9, GZMB, TCL1A, GPRC5A, HLA-DQA1, STK17A, DDX21, EPCAM, THBS1, TGFBR2
